Gene set: PMC6723146 (Table1)
Species: Homo sapiens
Database: Enrichr library Table Mining of CRISPR Studies
Study: PMC6723146
Set type: hits from tables of published CRISPR screens

Genes (12):
- ALG13 (ALG13 UDP-N-acetylglucosaminyltransferase subunit)
- BCR (BCR activator of RhoGEF and GTPase)
- C2orf81 (chromosome 2 open reading frame 81)
- COA1 (cytochrome c oxidase assembly factor 1)
- DAPK3 (death associated protein kinase 3)
- FAM27C (family with sequence similarity 27 member C)
- GTPBP3 (GTP binding protein 3, mitochondrial)
- MIR1915HG (MIR1915 host gene)
- NUDT18 (nudix hydrolase 18)
- PMPCA (peptidase, mitochondrial processing subunit alpha)
- RAD54B (RAD54 homolog B)
- TASOR (transcription activation suppressor)
